CRCGN016_MCF10A.TP53.M_24H:P04
Homo sapiens, Harmonizome dataset Carcinogenome Chemical Perturbation Carcinogenicity Signatures

benz(a)anthracene 100.17 um perturbation at 24 h in MCF10A.TP53.M (Carcinogenome)

Set type: small molecule perturbation
Association: gene-small molecule perturbation associations by differential expression of gene following small molecule perturbation
Measurement: gene expression by L1000 assay

Increased expression (25):
RELB ZNF586 FGFR4 MICALL1 RRS1 ZNF134 SNCA ZNF419 ZNF211 TIPARP IKZF1 VAPB ZIM3 ZNF551 ZNF329 NFKB1 MCMBP GPX7 HERC6 TRIM32 NAMPT P4HTM CCR7 PRKCD CAB39

Decreased expression (13):
- CHMP4B (charged multivesicular body protein 4B)
- PCCB (propionyl-CoA carboxylase subunit beta)
- RNF167 (ring finger protein 167)
- UFM1 (ubiquitin fold modifier 1)
- PSIP1 (PC4 and SRSF1 interacting protein 1)
- MACF1 (microtubule actin crosslinking factor 1)
- BEX2 (brain expressed X-linked 2)
- MSN (moesin)
- PIH1D1 (PIH1 domain containing 1)
- SPAG4 (sperm associated antigen 4)
- TNFSF12 (TNF superfamily member 12)
- ZNF205 (zinc finger protein 205)
- NANOS2 (nanos C2HC-type zinc finger 2)
